# LJP006 LNCAP 3H-PHA-793887-3.33

Organism: Homo sapiens
Source: Enrichr library LINCS L1000 Chem Pert
Set type: genes differentially expressed after treatment with a drug or compound
Resource: https://clue.io/

Up-regulated or higher (39):
LDOC1, NTS, COL6A3, CD55, KDM3A, ALCAM, FOLR1, SFTPB, MTCL1, RBP1, IGL, GSTT1, MGP, IGKC, SFRP1, ANKRD10, NR1H2, PLS1, DNAJC12, CXCL5, SFTPC, PPBP, FBP1, HBB, NUCB1,
TFRC, IFITM1, NES, AXL, LTBP1, TNNC1, S100A7, LTA4H, BST2, RGS5, CTSV, AMIGO2, COL4A5, DST

Down-regulated or lower (44):
- ADGRG2 (adhesion G protein-coupled receptor G2)
- APOD (apolipoprotein D)
- ARID5B (AT-rich interaction domain 5B)
- AURKA (aurora kinase A)
- AZGP1 (alpha-2-glycoprotein 1, zinc-binding)
- BTG1 (BTG anti-proliferation factor 1)
- CANT1 (calcium activated nucleotidase 1)
- CCN2 (cellular communication network factor 2)
- CCNA2 (cyclin A2)
- CCNE2 (cyclin E2)
- CCNF (cyclin F)
- CDC25A (cell division cycle 25A)
- CDCA4 (cell division cycle associated 4)
- CDK7 (cyclin dependent kinase 7)
- CHI3L1 (chitinase 3 like 1)
- DCN (decorin)
- DNAJB1 (DnaJ heat shock protein family (Hsp40) member B1)
- DPT (dermatopontin)
- EIF5 (eukaryotic translation initiation factor 5)
- GAS1 (growth arrest specific 1)
- GMNN (geminin DNA replication inhibitor)
- GRB7 (growth factor receptor bound protein 7)
- HERPUD1 (homocysteine inducible ER protein with ubiquitin like domain 1)
- HMOX1 (heme oxygenase 1)
- IER5 (immediate early response 5)
- JMJD6 (jumonji domain containing 6, arginine demethylase and lysine hydroxylase)
- MARCKS (myristoylated alanine rich protein kinase C substrate)
- MTSS1 (MTSS I-BAR domain containing 1)
- MYC (MYC proto-oncogene, bHLH transcription factor)
- PERP (p53 apoptosis effector related to PMP22)
- PLA2G2A (phospholipase A2 group IIA)
- PROM1 (prominin 1)
- PSRC1 (proline and serine rich coiled-coil 1)
- RNF111 (ring finger protein 111)
- RRM2 (ribonucleotide reductase regulatory subunit M2)
- SASH1 (SAM and SH3 domain containing 1)
- SESN1 (sestrin 1)
- SLC7A11 (solute carrier family 7 member 11)
- SMAD3 (SMAD family member 3)
- SNAI2 (snail family transcriptional repressor 2)
- SPP1 (secreted phosphoprotein 1)
- XIST (X inactive specific transcript)
- ZFP36L2 (ZFP36 like 2 zinc finger CCCH-type)
- ZNF217 (zinc finger protein 217)
